Gene set: ERK5-IN-2_AsPC-1
Species: Homo sapiens
Database: Harmonizome dataset Tahoe Therapeutics Tahoe 100M Perturbation Atlas
Description: ERK5-IN-2 perturbation in AsPC-1 cell line (Tahoe Therapeutics)
Set type: drug perturbation
Association: gene-drug perturbation associations by differential expression of gene following drug perturbation
Measurement: gene expression by RNA-seq

Increased expression (100):
NDRG1 MBOAT2 FLNB IGFBP3 MAP4K4 APLP2 UBA6 ATP2B4 GRB10 DHRS9 SACK1A ZSWIM6 FTH1 MSN SGMS2 FAM107B HSP90B1 PLEC PPARD ABTB3 HSPA8 BNIP3L MXD1 GBE1 ERRFI1
MCL1 TPM3 PMM2 EXT1 HIVEP2 FAM13A FMNL2 LAMC2 PCBP2 SLC2A1 TNFRSF6B ESYT2 TGM2 ASAP1 HSP90AB1 CALM2 EEF2 DIAPH1 POTEF ATP2B1 PTPN12 PHLDA1 OSMR SMAD3 CLMP
CAPRIN2 CHST11 PPP1R15A ITPR3 BMP6 HSP90AA1 APBB2 BLZF1 P4HB UBE2H EGR1 DOCK5 ZMIZ1 PICALM CTBP2 PTPRF ARRDC3 FLNA RICTOR RNPS1 PALM2AKAP2 RUNX1 MYH9 FOSB SIK3
SEC24A THSD4 ZFP36L1 FA2H MBNL1 OPTN DSPP SEC31A SPTY2D1 LDHA HIPK2 LRRFIP1 TSC22D2 VEGFA P4HA1 NUP58 MARCHF3 MYL6 ABTB2 RAPGEF2 MACF1 CD44 EEF1A1 MAP3K20 PNPLA8

Decreased expression (100):
- TMSB10 (thymosin beta 10)
- TPT1 (tumor protein, translationally-controlled 1)
- ARL6IP1 (ARL6 interacting reticulophagy regulator 1)
- PTMA (prothymosin alpha)
- CD55 (CD55 molecule (Cromer blood group))
- LMO7 (LIM domain 7)
- VIM (vimentin)
- ACTG1 (actin gamma 1)
- AHNAK (AHNAK nucleoprotein)
- SQSTM1 (sequestosome 1)
- EMP1 (epithelial membrane protein 1)
- AKAP12 (A-kinase anchoring protein 12)
- S100A10 (S100 calcium binding protein A10)
- ITGB1 (integrin subunit beta 1)
- ARPC1A (actin related protein 2/3 complex subunit 1A)
- S100A4 (S100 calcium binding protein A4)
- KDM3A (lysine demethylase 3A)
- ARPC1B (actin related protein 2/3 complex subunit 1B)
- EPCAM (epithelial cell adhesion molecule)
- KLF6 (KLF transcription factor 6)
- EIF1 (eukaryotic translation initiation factor 1)
- SLC20A1 (solute carrier family 20 member 1)
- LAMB3 (laminin subunit beta 3)
- HSPA5 (heat shock protein family A (Hsp70) member 5)
- YWHAZ (tyrosine 3-monooxygenase/tryptophan 5-monooxygenase activation protein zeta)
- CD2AP (CD2 associated protein)
- GPRC5A (G protein-coupled receptor class C group 5 member A)
- S100A6 (S100 calcium binding protein A6)
- RAD21 (RAD21 cohesin complex component)
- ASPH (aspartate beta-hydroxylase)
- RPS24 (ribosomal protein S24)
- RSL1D1 (ribosomal L1 domain containing 1)
- GNAS (GNAS complex locus)
- EPS8 (EGFR pathway substrate 8, signaling adaptor)
- TRA2A (transformer 2 alpha homolog)
- RPLP0 (ribosomal protein lateral stalk subunit P0)
- OGA (O-GlcNAcase)
- SEPTIN7 (septin 7)
- PTPRR (protein tyrosine phosphatase receptor type R)
- RAB1A (RAB1A, member RAS oncogene family)
- IER3 (immediate early response 3)
- RPL35A (ribosomal protein L35a)
- TM4SF1 (transmembrane 4 L six family member 1)
- KRT8 (keratin 8)
- VCL (vinculin)
- RPL34 (ribosomal protein L34)
- BZW1 (basic leucine zipper and W2 domains 1)
- ARHGAP5 (Rho GTPase activating protein 5)
- SLC5A3 (solute carrier family 5 member 3)
- MYL12B (myosin light chain 12B)
- B4GALT5 (beta-1,4-galactosyltransferase 5)
- NT5C3A (5'-nucleotidase, cytosolic IIIA)
- UBE2I (ubiquitin conjugating enzyme E2 I)
- DSG2 (desmoglein 2)
- FOXO3 (forkhead box O3)
- RPL37A (ribosomal protein L37a)
- TAF1D (TATA-box binding protein associated factor, RNA polymerase I subunit D)
- H1-0 (H1.0 linker histone)
- SERPINE2 (serpin family E member 2)
- DDX60L (DExD/H-box 60 like)
- PSD3 (pleckstrin and Sec7 domain containing 3)
- HNRNPU (heterogeneous nuclear ribonucleoprotein U)
- KRT18 (keratin 18)
- STAU1 (staufen double-stranded RNA binding protein 1)
- MYO6 (myosin VI)
- ANKHD1 (ankyrin repeat and KH domain containing 1)
- MYOF (myoferlin)
- RPL12 (ribosomal protein L12)
- GARS1 (glycyl-tRNA synthetase 1)
- VCAN (versican)
- RPS3 (ribosomal protein S3)
- PRPF40A (pre-mRNA processing factor 40A)
- RPL31 (ribosomal protein L31)
- RPLP2 (ribosomal protein lateral stalk subunit P2)
- RPL11 (ribosomal protein L11)
- HIBADH (3-hydroxyisobutyrate dehydrogenase)
- RHEB (Ras homolog, mTORC1 binding)
- RRBP1 (ribosome binding protein 1)
- RBM39 (RNA binding motif protein 39)
- CAMK2D (calcium/calmodulin dependent protein kinase II delta)
- LMNA (lamin A/C)
- ARID4B (AT-rich interaction domain 4B)
- PLAUR (plasminogen activator, urokinase receptor)
- NEK7 (NIMA related kinase 7)
- RPS8 (ribosomal protein S8)
- EHBP1 (EH domain binding protein 1)
- TMBIM1 (transmembrane BAX inhibitor motif containing 1)
- SP100 (SP100 nuclear body protein)
- RPS27A (ribosomal protein S27a)
- CDH17 (cadherin 17)
- MBD5 (methyl-CpG binding domain protein 5)
- SF3B2 (splicing factor 3b subunit 2)
- RPS21 (ribosomal protein S21)
- TNPO1 (transportin 1)
- TAX1BP1 (Tax1 binding protein 1)
- TMEM41B (transmembrane protein 41B)
- SEM1 (SEM1 26S proteasome subunit)
- HNRNPH1 (heterogeneous nuclear ribonucleoprotein H1)
- HNRNPA2B1 (heterogeneous nuclear ribonucleoprotein A2/B1)
- TOP1 (DNA topoisomerase I)
